Differentially Expressed Genes In Cortex Of 2 Mon HD Q175 Mice Vs Q20 PMID26900923
Mus musculus, Enrichr library HDSigDB Mouse 2021

Study: PMID:26900923
Set type: gene signatures collected for Huntington's disease research
Resource: https://www.hdinhd.org/

Genes (29):
Il20ra, Gc, Fgg, Gng4, Hrg, Tat, Gad1, Dlx1, Sp8, Alb, Gpr153, Pck1, Apob, Mug5, Rec8, Grk4, Fga, Calb2, Rerg, Hpd, Ambp, Pomc, Cyp1a2, F2, Lbhd2,
Ush1g, Cacng5, Orm1, Cga
